# CPC014 PC3 24H-s1170-10.0

Organism: Homo sapiens
Source: Enrichr library LINCS L1000 Chem Pert
Set type: genes differentially expressed after treatment with a drug or compound
Resource: https://clue.io/

Up-regulated or higher (48):
BET1, BLOC1S1, P4HA2, FUBP1, AMOT, ADRA1A, RASGRF1, GRM4, CA4, PLS1, LHCGR, ETF1, GYG2, ETV2, HESX1, APOE, CALD1, HDAC6, CD209, ODR4, CRY2, DDX4, HAVCR1, AP3S2, PRPF18,
SYK, SMC1A, CD4, ARID4B, RTN3, CCNA2, DPT, CCDC144A, GFPT1, CD164, EI24, AURKA, ADA, CEP76, APOC1, ACO2, DOCK6, DUSP22, CCND2, BCL7C, STX1A, HFE, BTF3P11

Down-regulated or lower (49):
ACOT13 AKT1 ALDH3A1 ALOX12 ALOX12B AMH APAF1 AQP1 ARHGEF40 ASB1 ASNS ATP6V1D B4GALT7 BCKDHB CD86 CDH18 CDKL5 CDKN2D CENPA CYP51A1 DBN1 DTNB DUSP3 EED EIF4EBP1
ESRRA FOLH1 FRAT1 FRAT2 GABRA5 GABRG2 GIP GMIP GPX7 GTF2H5 GUCY1A2 HYOU1 JMJD6 KIFBP MTNAP1 MYBL2 MYL9 OXCT1 PSME2 PTPRC TGFBR2 TIMM17B TNFRSF4 UBE3B
